Organism: Mus musculus
Source: Enrichr library RummaGEO DrugPerturbations 2025
Set type: genes differentially expressed after treatment with a drug or compound
Resource: https://rummageo.com/

Up-regulated or higher (7):
Ngfr, Ddx39a, Cox5b, Tacr3, Gabrg1, Mogat2, Itpr2

Down-regulated or lower (21):
- Cdc42bpb (CDC42 binding protein kinase beta)
- Arhgap25 (Rho GTPase activating protein 25)
- Rspo2 (R-spondin 2)
- Hs3st2 (heparan sulfate (glucosamine) 3-O-sulfotransferase 2)
- Il34 (interleukin 34)
- Prkce (protein kinase C, epsilon)
- S100b (S100 protein, beta polypeptide, neural)
- Ppp2r5c (protein phosphatase 2, regulatory subunit B', gamma)
- Fam234b (family with sequence similarity 234, member B)
- Bmp3 (bone morphogenetic protein 3)
- Ntng2 (netrin G2)
- Asap1 (ArfGAP with SH3 domain, ankyrin repeat and PH domain1)
- Lin7b (lin-7 homolog B, crumbs cell polarity complex component)
- Nfix (nuclear factor I/X)
- Ppfia3 (protein tyrosine phosphatase, receptor type, f polypeptide (PTPRF), interacting protein (liprin), alpha 3)
- Rgs12 (regulator of G-protein signaling 12)
- Rapgefl1 (Rap guanine nucleotide exchange factor (GEF)-like 1)
- Syt1 (synaptotagmin I)
- Syce2 (synaptonemal complex central element protein 2)
- Rergl (RERG/RAS-like)
- Zbtb18 (zinc finger and BTB domain containing 18)

Set: GSE117045 3 V 2 AMPHETAMINE MOUSE
Study: GSE117045
